AFF3
Homo sapiens, Harmonizome dataset LINCS L1000 CMAP CRISPR Knockout Consensus Signatures

AF4/FMR2 family, member 3. This gene encodes a tissue-restricted nuclear transcriptional activator that is preferentially expressed in lymphoid tissue. Isolation of this protein initially defined a highly conserved LAF4/MLLT2 gene family of nuclear transcription factors that may function in lymphoid development and oncogenesis. In some ALL patients, this gene has been found fused to the gene for MLL. Multiple alternatively spliced transcript variants that encode different proteins have been found for this gene. [provided by RefSeq, Jul 2008] (NCBI Entrez Gene Database, 3899)

Link: https://ncbi.nlm.nih.gov/gene/3899
Set type: gene perturbation
Association: gene-gene associations by differential expression of gene A following perturbation of gene B
Measurement: gene expression by L1000 assay

Increased expression (250):
RPS4Y1 DNAJA3 GPX3 EIF1AY NPY1R KDM5D PRDX2 TFPI CPVL PTGER3 HSPB8 CPE YTHDF1 NFKBIE BST2 DCK IMPA2 CXCL14 IL10RA SLC6A8 CNPY3 TBC1D9 UGT2A3 TXNDC9 CXCL9
LSM5 CST3 NETO2 SLC37A4 MEA1 SELENOP CLEC10A PDGFC SPART NVL NMU ENO2 TACC3 GNAS L1CAM FAM13A CD40 LGALS2 FGL2 SLC3A1 SLC20A1 PKM CCL19 DDX3Y TMX1
TMSB15A SLC2A4RG ALDOA CD36 AKAP8 GTF2H2B PFKP ABCC3 CCR7 ADH1B ECHDC3 IARS2 NQO2 CSK MARCHF1 CITED2 ADAT1 GNG10 CD1D AGRN DEGS1 GTSE1 SUB1 HOMER2 HHEX
PPP1R1A UGCG USP9Y DNASE1L3 TIMP3 TNC TGFB1 ARG2 MBOAT7 ZNF512B ADGRG2 SLC38A4 TMED7 SLC29A1 AHR OSBPL11 CR2 HSPA8 ASPH UCKL1 BHMT2 RPA3 GSTT1 SYNGR3 FRZB
CRP NHS G6PD FIS1 CA2 ARNT2 CXCL10 P2RY14 FXYD6 FBXO11 FOXF1 ADIPOQ EGLN3 ENPEP TNFAIP8 ITGA3 MYBL1 OBSL1 PPL MIR22HG HINT1 CBX3 FOXM1 NDUFAB1 CRLF1
BCHE MCM5 RP2 GCK SRRM1 DTYMK INSIG2 VANGL1 MS4A6A SLC25A16 SOX11 SKIC2 CCNA2 SNRPB SLC25A15 GET3 SEPTIN10 TRAPPC4 MATN2 CTSC PLN UBR4 MDFIC HAUS3 KRT10
EGR2 DNAAF5 GINS1 TMT1A ODC1 PGAM1 MIS12 KLRB1 RNF4 CASP8 COX17 RNASEH2A COPS4 ARL6IP1 CXCL13 CD1C CD209 DEPDC1 PAM16 THNSL2 PFN2 ZNF468 MRPL57 NELL2 TADA3
LDOC1 GUK1 CDA AKR1B10 NSL1 GFOD3P UBE2D3 KLHL23 GFRA1 CXCR4 EIF4E WDR1 RAB20 EIF3B CNBP GRSF1 NUP54 TMEM14B CCNI HOOK2 PLIN1 PRELID3B EHHADH PCMTD2 MBL2
COQ2 ARPP19 SIKE1 PCDH17 BCAR3 MGRN1 PPP2R3A HOMER3 SACS ADH1C GUSB SERPINB8 COL4A6 CTSH PLEKHO1 PPARG OSTM1 VOPP1 CPB1 CALML5 HAL FCER2 HMGN1 CLEC3B SNRNP25
PDZK1 CXCL11 C1D VCAM1 NR2F6 VKORC1 NELL1 ZNF12 SOWAHC BCAT2 TPI1 JUND POLI PMF1 FABP4 DNAJC22 NTAN1 DNMT3B LAPTM4B CTBP1 NCKIPSD MAP3K7CL KPNA6 SEMA4C CDKN3

Decreased expression (250):
XIC, LCN2, SNAP25, MMP12, DLK1, MYB, MMP1, GABRP, CXCL8, FXYD3, INHBA, KLK10, S100P, MAP7, PEG3, IFI27, TRIM29, NFATC3, HSPB1, LTF, S100A8, MMP7, GUCY2C, CEMIP, TM4SF1,
CXCL1, NEBL, CXCL5, CCN2, ACTA2, PCDH9, ALCAM, MAP3K5, TCN1, FERMT1, SFRP4, ADD3, MT1X, AKT3, SLPI, KRT19, SERPINA1, KRT5, CYBA, DCN, CXCL2, STEAP1, PDGFRA, EPCAM, VSNL1,
KLK11, BGN, IRF6, ELF3, SERINC5, MYOF, MGP, RGS4, RARRES1, TPPP3, KRT15, NID2, BIK, EHF, SPOCK1, NT5E, RGCC, PERP, LGR5, DKK1, ABLIM1, CEACAM5, OSR2, DSG3, SORBS2,
SERPINB5, S100A9, AGR2, ALOX5AP, EIF2S3, CEACAM6, AEBP1, ADI1, SH3YL1, NTRK2, GPX2, SYT1, MMP3, BTG1, COBL, NEFM, LEF1, HS2ST1, LYN, PI3, MX1, COL5A2, PRKCA, IL20RA, ACSL5,
ISG20, SMC1A, GLUL, BCAS1, LTBP2, CXCL3, MZB1, SERPINB2, ALOX5, DPEP1, PDE4B, FGFBP1, FGF1, ZFP36L2, ROBO1, DSP, GAS1, SCGB2A2, CD9, CYB5B, CD38, HOXC6, IKBKE, C3, APOD,
CHI3L2, CHAC1, RUNX1, RBM34, TNFAIP3, KRT6A, XYLT1, ASRGL1, SULF1, ITGA6, LRRN3, MID1, MEIS1, SLC12A2, RCAN1, TSPO, CHGB, CLEC11A, ITGB4, HIVEP2, SLC26A2, POU2AF1, GNG4, WNT2, SERPINA3,
PDZRN3, LAMA2, KLK6, TMC5, SLC35D1, RAB25, STIMATE, CDH17, CFB, UCHL1, SOX4, SLC39A4, MEG3, PLPP2, SPTBN1, PIP, BAMBI, OAT, PBX3, F12, PAMR1, PLAUR, S100A7, KRT7, PSAT1,
FDXR, VTCN1, ERAP2, SLC1A3, RTCA, COL1A2, GPRC5A, COL5A1, ISLR, QPCT, DKK3, CD14, SLC5A6, LAMP5, SOX9, MT1E, IFITM1, CSRP3, CEL, PTPRN2, ALDH1A1, MYBPC1, MME, LAMC2, LMCD1,
PABPC4, SIK1, CXADR, MT1H, CNTN1, COL15A1, APOL1, SAT1, RGS10, CLDN8, IGLL1, GJA1, CLDN10, OLFM4, FMOD, NCALD, MARCKS, KRT14, TFF3, SPON1, MUC16, ZMAT3, CDKN1A, FMO1, CREB3L1,
ICAM2, HEPH, SRPX, SCPEP1, IGFBP2, S100A14, SWAP70, IRS2, CD82, WNT5A, GALC, VCAN, ATP8A1, ZKSCAN1, UBAP2, AUTS2, ABHD2, B3GAT1, GSN, RECK, FNDC3B, KANK1, BTG2, SYNE3, LGALS9
